Organism: Homo sapiens
Source: Enrichr library Sciplex Drug Perturbation Signatures 2025
Set type: genes differentially expressed after treatment with a drug or compound
Resource: https://jaspar.elixir.no/

Up-regulated or higher (496):
AAK1, ABCA12, ABCC3, ABHD12, ACTR10, ADRA2C, ADRM1, AEBP2, AHCYL1, AHCYL2, AHI1, AHNAK, AKR1C2, ANKIB1, ANKRD17, ANKRD28, ANKRD50, ANKUB1, ANO6, APP, ARF1, ARHGAP12, ARHGEF3, ARIH1, ARL8B,
ARMH3, ARPC5L, ARRB1, ASAP2, ATG7, ATOSA, ATP6V0E1, ATP9B, ATXN10, BCAP31, BICD1, BLVRB, BRAF, BRWD1, BRWD3, CA12, CA2, CACNG4, CALM2, CAMK2G, CAMKMT, CAPN8, CARD8, CASZ1, CC2D1A,
CCDC7, CCNY, CCSER1, CCT4, CD151, CD44, CD63, CDC25C, CDC42BPB, CDPF1, CDYL2, CENPT, CFAP97D1, CGN, CHD9, CHORDC1, CLDN4, CLDN7, CLPTM1, CLTB, CLTC, CLU, CLUH, CMYA5, CNOT6L,
COA1, COG7, COMMD1, CPA6, CPM, CPNE3, CRACD, CREB1, CREBZF, CSDE1, CTDNEP1, CTNNA1, CTNND2, CTSD, CTTN, CUX1, CXXC5, CYP24A1, DCAF10, DEGS2, DERL1, DHX32, DIP2B, DIS3L2, DNAJB14,
DNAJC13, DNAJC21, DNASE1L1, DNMBP, DOCK5, DPYD, DSPP, DST, DYNC1H1, ECPAS, EEFSEC, EEIG1, EHMT1, EIF2B3, EIF4G3, EIF5B, EMB, EMC3, EMP2, ENO1, ENTPD6, EP400, EPS15L1, ERBB4, ERC1,
ERMP1, EXD3, FAAH2, FAF1, FAF2, FAM120A, FAM219A, FAM234A, FANCL, FANK1, FARS2, FAXDC2, FBXW4, FGF13, FHIT, FLII, FLNB, FNBP1, FNDC3B, FOCAD, FTH1, FTL, FUT8, FZR1, GALNT10,
GALNT6, GAN, GAPVD1, GK5, GLCCI1, GMDS, GNGT1, GNPDA1, GOLGA8B, GPR107, GPSM2, GREB1, GRIK5, GSE1, GSN, HACD2, HECTD1, HELZ, HERC1, HERC4, HIBCH, HIRA, HLA-E, HNRNPM, HOOK2,
HOOK3, HRNR, HS6ST3, HSP90AA1, HSPA8, HSPB1, ICA1, IDS, IER5L, IFNAR1, IGF2R, IGFBP5, INF2, INHBA, INPP4B, INTS3, INVS, IQANK1, IREB2, ITGB4, JADE3, JARID2, KATNBL1, KCMF1, KCND3,
KDM2A, KDM3B, KDM4A, KIAA0319L, KIF1B, KIF3C, KLHL36, KMT2E, KPNA2, KRT19, KRT8, KRT80, KSR1, KTN1, LAMP1, LAPTM4A, LCOR, LLGL2, LMBRD1, LOC112694756, LRBA, LRP10, LRRC8A, LTBP1, LURAP1L,
LYPD6B, MACROD2, MAGI3, MAN2A1, MAP4K4, MAP7, MAPK14, MAPKAP1, MARK3, MBD5, MBNL1, MCF2L2, MED13, MESD, METTL2A, MIA3, MIB1, MIMS2, MIPEP, MLLT10, MLPH, MRPL19, MRTFA, MSI2, MTA3,
MTDH, MTHFR, MTPN, MTSS1, MUC5B, MYH10, MYH14, MYO5A, MYOF, MZT2A, N4BP2L2, NAA35, NAV1, NCKAP1, NCOA2, NCOA6, NDC80, NELFE, NHSL1, NINJ1, NIPAL2, NOL10, NOS1AP, NQO1, NRCAM,
NT5C2, NUMB, NUP54, NUSAP1, OSTC, OXSR1, PACS1, PATJ, PCBD2, PCBP3, PCDHB16, PCED1B, PCNT, PCYOX1, PDE8A, PDXK, PDZRN3, PERP, PHACTR2, PHC3, PHLDA2, PHLPP2, PICALM, PMEPA1, POC1B,
POU2F1, PPP2R2C, PPP2R2D, PRDX1, PREPL, PRKCI, PRRC2C, PRSS23, PRSS8, PRXL2A, PSD3, PSMD1, PSMD14, PSMD2, PSMD4, PTBP3, PTK2, PTPN18, PTPRE, PTPRK, PTTG1IP, R3HDM2, RAB35, RAB3GAP1, RAB7A,
RABGAP1, RAD23A, RAD51B, RALGAPA1, RAPH1, RASGRP1, RBM26, RBM47, RCC1, RHOD, RIC1, RIMS2, RMND5B, RNF213, RNF24, ROBO1, RORA, RRM2B, RSRC1, RTCB, RTN4, RUFY2, RUVBL2, S100A11, SAMD12,
SAMTOR, SASH1, SBF2, SBNO1, SCAF11, SCAMP1, SCCPDH, SCFD2, SDC4, SEMA3C, SENP2, SERF2, SERINC5, SERP1, SERPINB6, SETD2, SETD5, SEZ6L2, SFTPA2, SH3BP5, SHROOM2, SIDT1, SKIL, SLC10A7, SLC12A2,
SLC25A29, SLC27A4, SLC2A10, SLC31A1, SLC35F5, SLC39A11, SLC44A2, SLC6A14, SLC7A11, SLCO3A1, SLMAP, SMAD3, SMARCC2, SMARCD2, SNTB2, SP100, SPATS2, SPIRE1, SPPL2A, SPPL3, SPTBN1, SRP54, SSH2, ST8SIA6, STAU2,
STK38, STOM, STOX2, STYXL1, SULF2, SULT2B1, SUMF1, SVIL, SYMPK, SYNRG, SYTL2, TAB2, TAF13, TAF3, TAF7, TALDO1, TANC2, TANK, TAOK1, TBC1D5, TCAF1, TESK2, TET3, TEX22, THRB,
THSD4, TINCR, TKT, TMEM106B, TMEM120B, TMEM165, TMEM178B, TMEM248, TMEM65, TMEM87B, TNPO1, TOB1, TOM1L2, TOP1, TOP6BL, TP53BP1, TPD52, TRAF3, TRAPPC9, TRIM24, TRIM33, TSC2, TSPAN15, TTC1, TTC17,
TUBA1A, TUBA1C, TUBB, TUBGCP2, TXNRD1, UBC, UBE2D2, UBE2G1, UBE2R2, UBL4A, UBR3, UBR5, UBXN2A, ULK1, UQCC1, USP12, USP20, USP32, USP34, USP53, USP7, VANGL1, VAV2, VMP1, VPS13D,
VTI1A, WDFY3, WDR26, WDR45, WWOX, XRN1, XRN2, YAF2, YLPM1, YWHAG, YY1, ZBTB11, ZBTB43, ZCCHC7, ZFAND3, ZFAND6, ZFP36L2, ZNF217, ZNF398, ZNF407, ZNRF2

Down-regulated or lower (499):
AARS1, ABCC5, ACBD6, ACTG1, ACTN1, ACTN4, ACTR2, ADAMTS19, ADCY1, ADGRG6, ADNP, AFG3L2, AGAP1, AK1, AKAP1, AKAP13, AKAP9, ANKS1B, APBB2, APEX1, APLP2, APPBP2, AREG, ARHGAP24, ARID4B,
ARMC9, ARPC2, ARSG, ASAP1, ASPM, ATAD2, ATF5, ATP1B1, ATP2C2, ATP6V0D1, ATP8B1, ATP9A, ATRAID, ATXN7, AUTS2, AVL9, AZIN1, BAZ1A, BAZ1B, BCAS3, BCAS4, BCL2, BCLAF1, BCR, BMPR1A,
BMPR2, BRCA1, BRIP1, BTG1, BUD23, CACNA1C, CALCR, CALR, CAMSAP2, CAMTA1, CAPZB, CBX5, CDK19, CDK6, CDV3, CEMIP2, CENPP, CEP15, CEP350, CERS6, CFAP44, CHD1, CHD3, CHD4, CHD6,
CHD7, CHD8, CHLSN, CLIC4, CLSTN1, CLSTN2, CMSS1, COL4A5, COL5A1, COPE, COPG2, COX6C, COX8A, CREBBP, CSE1L, CSTPP1, CTBP2, CTCF, CTNNB1, CTSH, DAAM1, DAPK3, DBF4, DCAF11, DCAF7,
DCDC2, DDX24, DEK, DHX9, DIAPH1, DIDO1, DIP2C, DLC1, DNAJC2, DNAJC22, DNAJC5, DNPEP, DOCK1, DOCK4, DSCAM, DSG2, DSTN, DYM, E2F2, E2F3, EEF1A2, EEF1B2, EEF1D, EEF2, EIF2AK1,
EIF2S1, EIF3A, EIF3B, EIF4B, ELAPOR1, ELOVL6, EP300, EPCAM, EPHA7, ESD, ESRP1, ESYT1, EVL, EZH2, FAM168B, FAM222B, FANCA, FASN, FAU, FBXO11, FCHSD2, FHIP1A, FLNA, FNDC3A, FOXK1,
FOXP1, FREM2, FUS, GAPDH, GATAD2A, GDNF, GFRA1, GGA2, GLG1, GPAA1, GPC6, GPRC5A, GRHL2, GSK3B, GTF3C1, GTF3C4, H1-10, H3-3B, HACL2, HDGFL3, HDLBP, HEATR6, HELLS, HIP1, HIVEP3,
HMCN1, HMGN1, HNRNPA1, HNRNPAB, HNRNPD, HNRNPR, HNRNPUL1, HP1BP3, HSP90AB1, HSP90B1, HSPA4, IFI6, IGF1R, IGSF3, IMMP2L, INTS2, IRAK1, IRS1, IRS2, ITGB5, ITPK1, ITPRID2, JAK1, JMJD1C, KCNK1,
KCNK5, KDM5B, KHDRBS1, KHSRP, KMT2A, KPNA6, KPNB1, KSR2, LAPTM4B, LARGE1, LDLR, LGALS3BP, LMBR1, LNPEP, LONP2, LRIG1, LRP1B, MACC1, MACF1, MACROH2A1, MAGED2, MAML3, MAST4, MAVS, MAZ,
MBTD1, MCM4, MCM6, MCM7, MCM9, MGRN1, MIDEAS, MKI67, MLEC, MMS22L, MREG, MRFAP1, MRPL13, MTHFD1L, MUSK, MYBL1, MYH9, MYL6, MYO1E, MYO6, NAALADL2, NAP1L1, NBEA, NCAM2, NCAPD2,
NCKAP5, NCOA3, NDUFAF6, NDUFS1, NDUFS5, NECTIN2, NEDD4, NELFCD, NHP2, NHS, NMD3, NOP58, NPC1, NPDC1, NPM1, NR2F2, NR6A1, NRG3, NRIP1, NUCKS1, NUP155, NUP188, NUP205, NUP210, OGDH,
P4HB, PABPC1, PAICS, PARD6B, PAWR, PCNX1, PCSK6, PER2, PFKL, PHTF1, PIGM, PIK3R1, PIP4K2A, PITPNC1, PKIB, PKP4, PLCB1, PLXDC2, PLXNA4, POLDIP3, POLE2, POLR2A, PPM1E, PPM1G, PPP3CA,
PRDM2, PREX1, PRKAR2A, PRKDC, PRLR, PRR11, PSMD5, PSME1, PSPC1, PTGES2, PTMA, PTMS, PTPN13, PTPRA, PTPRG, PTPRJ, PUM2, QKI, QSER1, RAB30, RAB5A, RABEP1, RABGAP1L, RACK1, RAD9A,
RAI1, RANBP17, RAP1A, RB1, RBBP5, RBM10, RBM14-RBM4, RBM39, RC3H2, RFWD3, RNASE1, RNASE12, ROCK1, ROCK2, RPL10A, RPL11, RPL12, RPL13A, RPL14, RPL15, RPL19, RPL23A, RPL27, RPL27A, RPL28,
RPL29, RPL3, RPL30, RPL31, RPL32, RPL34, RPL35A, RPL36AL, RPL37, RPL37A, RPL38, RPL39, RPL7A, RPL8, RPL9, RPLP0, RPLP1, RPLP2, RPRD2, RPS10, RPS11, RPS12, RPS14, RPS16, RPS17,
RPS18, RPS2, RPS20, RPS21, RPS25, RPS28, RPS29, RPS3, RPS5, RPS6, RPS7, RPS8, RPS9, RTN4RL1, SAE1, SAPCD2, SCAI, SCD, SCRN1, SCUBE2, SEC16A, SEC31A, SEMA4B, SET, SF3B3,
SFXN2, SGCG, SHANK2, SIN3A, SIPA1L1, SIPA1L3, SKA2, SKIC3, SKP1, SLC24A3, SLC39A6, SLC52A2, SLC7A2, SMARCC1, SMG5, SMIM14, SMIM44, SND1, SNRPB, SON, SPOPL, SRGAP2, SRRM2, SRSF4, SSBP3,
STAG2, STARD13, STAT3, STT3B, SUPT16H, SYAP1, SYTL4, TAOK3, TAPBP, TBX2, TCF7L2, TENM3, TFF1, TGFB2, THRAP3, TIAM1, TJP1, TMCC1, TMEM164, TMEM64, TMPO, TMPRSS4, TMSB10, TNRC18, TOB2,
TP53, TPM3, TPM4, TPT1, TRIM28, TRIM37, TRIM56, TRPS1, TTC28, TTL, TUBA1B, TUBD1, TXNIP, UBA1, UBA52, UBB, UBE4B, UBL3, UBN1, UBTF, UNC13B, UQCRC2, USP22, USP37, VAPB,
VAV3, VCL, VGLL4, VTA1, WDHD1, WEE1, WWP1, XBP1, XPO1, XPO4, XPR1, YAP1, YME1L1, YWHAZ, ZBTB20, ZDHHC12, ZER1, ZMYND8, ZNF146, ZNF43, ZNF430, ZNF638, ZNRF1, ZSWIM5

Gene set: MCF7 COSTUNOLIDE 10UM 24H
